Organism: Homo sapiens
Source: Enrichr library LINCS L1000 Chem Pert
Set type: genes differentially expressed after treatment with a drug or compound
Resource: https://clue.io/

Up-regulated or higher (84):
- ALDOA (aldolase, fructose-bisphosphate A)
- LOXL3 (lysyl oxidase like 3)
- ID3 (inhibitor of DNA binding 3)
- ACOX1 (acyl-CoA oxidase 1)
- EID1 (EP300 interacting inhibitor of differentiation 1)
- CLOCK (clock circadian regulator)
- TERF2IP (TERF2 interacting protein)
- RENBP (renin binding protein)
- EMG1 (EMG1 N1-specific pseudouridine methyltransferase)
- CACNB1 (calcium voltage-gated channel auxiliary subunit beta 1)
- ATP5MG (ATP synthase membrane subunit g)
- PHC1 (polyhomeotic homolog 1)
- CLEC1B (C-type lectin domain family 1 member B)
- PRKG1 (protein kinase cGMP-dependent 1)
- ZSCAN12 (zinc finger and SCAN domain containing 12)
- ANK1 (ankyrin 1)
- HEY1 (hes related family bHLH transcription factor with YRPW motif 1)
- HUNK (hormonally up-regulated Neu-associated kinase)
- ENSA (endosulfine alpha)
- COL4A3 (collagen type IV alpha 3 chain)
- ZNF83 (zinc finger protein 83)
- NFKBIE (NFKB inhibitor epsilon)
- ANKRA2 (ankyrin repeat family A member 2)
- IL17RC (interleukin 17 receptor C)
- COPS8 (COP9 signalosome subunit 8)
- ITGA10 (integrin subunit alpha 10)
- MIA2 (MIA SH3 domain ER export factor 2)
- GOLGB1 (golgin B1)
- CHIC2 (cysteine rich hydrophobic domain 2)
- ZCCHC24 (zinc finger CCHC-type containing 24)
- AOC3 (amine oxidase copper containing 3)
- COPS7B (COP9 signalosome subunit 7B)
- CDC14A (cell division cycle 14A)
- ZNF821 (zinc finger protein 821)
- BMP3 (bone morphogenetic protein 3)
- DNASE1L3 (deoxyribonuclease 1L3)
- FAM182B (family with sequence similarity 182 member B)
- PHGDH (phosphoglycerate dehydrogenase)
- LEPR (leptin receptor)
- MELK (maternal embryonic leucine zipper kinase)
- TAF4 (TATA-box binding protein associated factor 4)
- PROS1 (protein S)
- NRIP3 (nuclear receptor interacting protein 3)
- PTMA (prothymosin alpha)
- NMT1 (N-myristoyltransferase 1)
- ART3 (ADP-ribosyltransferase 3 (inactive))
- ZNF783 (zinc finger protein 783)
- CD24 (CD24 molecule)
- MARS1 (methionyl-tRNA synthetase 1)
- LMO4 (LIM domain only 4)
- NR4A2 (nuclear receptor subfamily 4 group A member 2)
- OLFML2B (olfactomedin like 2B)
- KCNK15 (potassium two pore domain channel subfamily K member 15)
- IGFALS (insulin like growth factor binding protein acid labile subunit)
- CCNA1 (cyclin A1)
- NPRL3 (NPR3 like, GATOR1 complex subunit)
- DNAJC9 (DnaJ heat shock protein family (Hsp40) member C9)
- CLU (clusterin)
- SYNRG (synergin gamma)
- PDE6G (phosphodiesterase 6G)
- EHBP1 (EH domain binding protein 1)
- ZYX (zyxin)
- HTR5A (5-hydroxytryptamine receptor 5A)
- ATG3 (autophagy related 3)
- CA14 (carbonic anhydrase 14)
- APOE (apolipoprotein E)
- GABBR1 (gamma-aminobutyric acid type B receptor subunit 1)
- HMBS (hydroxymethylbilane synthase)
- BNIP3 (BCL2 interacting protein 3)
- BHMT2 (betaine--homocysteine S-methyltransferase 2)
- H2BC8 (H2B clustered histone 8)
- NRXN2 (neurexin 2)
- ALDH9A1 (aldehyde dehydrogenase 9 family member A1)
- CEP68 (centrosomal protein 68)
- KRT31 (keratin 31)
- AAGAB (alpha and gamma adaptin binding protein)
- L1TD1 (LINE1 type transposase domain containing 1)
- KAT6B (lysine acetyltransferase 6B)
- DNM1L (dynamin 1L)
- PPIA (peptidylprolyl isomerase A)
- DEFB1 (defensin beta 1)
- ZNF10 (zinc finger protein 10)
- RRAGA (Ras related GTP binding A)
- SLC25A4 (solute carrier family 25 member 4)

Down-regulated or lower (89):
AKR1C1 DMAC2L FLT1 PTPRK SPAG7 BGN CASP3 FOXG1 AGL KCND3 DNAJC16 RUSF1 DDX3X CCNF ADAMTS9 LBP SGF29 VCAN RFX5 ASMT EBAG9 HUS1 ARNT AGK FAM222B
DSP EPHA3 CALY ELK4 JMJD6 BTBD3 FHL1 CCDC81 ADGRE3 DHRS2 DCLK2 CLEC4M CCDC7 SSTR3 CCL5 GDI2 DPY19L2P2 KDELR2 CTRL ATP5F1D BRF2 VAV3 PLXDC1 HNRNPH2 BLK
NOC2L FZD1 KNOP1 DNAJC4 TMEM258 AP3S2 LOC100170939 FAIM LLPH ARPC2 RPAP1 H3C8 PSMD10 ATP2C1 FKBP4 ACKR1 CLDN7 ERG28 CNOT4 DKK3 ALX3 ADSS2 MACF1 AP1S1 EHMT1
COL8A1 ERC2 SLC22A1 CHD3 DTNA CACNA1I METTL4 APOA1 SLC38A7 CYP4A11 NIPSNAP1 USP14 EIF1AX GAS8-AS1

Set: CPC006 SW480 6H-hdac6 inhibitor isox-10.0
